# 6hr perhexiline

Organism: Rattus norvegicus
Source: Enrichr library TG GATES 2020
Set type: genes differentially expressed in rat or human cells and tissues after a compound
Resource: https://toxico.nibiohn.go.jp/english/

Genes (113):
Acaca, Acer2, Acmsd, Acp5, Akr7a3, Alas1, Aldh1a1, Ankrd33b, Anks4b, Por, Arl8b, Arrdc3, Axin2, Baiap2l1, Bdh1, Ccna2, Ccng2, Cebpb, Cish, Coq10b, Cyp4a8, Dctpp1, Dusp1, Dusp6, Dyrk2,
Edem1, Efna1, Elapor1, Fam149a, Fam222a, Faxdc2, Filip1l, Fkbp5, Foxa2, Foxo1, Frat2, Gadd45b, Got1, Gpsm2, Gstt1, Hltf, Id2, Id4, Ier2, Igf2bp3, Il1a, Il1b, Il1r1, Il6r, Irf6,
Itga1, Jchain, Jun, Klf10, LOC102546432, Lpin1, Lsp1, Marveld1, Mast3, Mccc1, Mfhas1, Mfsd2a, Mid1ip1, Mthfr, Mybl1, Myo1b, N4bp2l1, Nedd9, Net1, Nfe2l2, Nsun4, Osgin1, Palmd, Pcdh18, Pdk4,
Pik3r1, Pip4p2, Ppargc1b, Ppcs, Ppm1k, Pptc7, Prkar2a, Prkra, Pxmp4, Rasgef1b, Rell1, Retreg1, Rfc4, Rnf125, Rtp3, Scrn1, Sectm1b, Sephs2, Sh3yl1, Shld2, Slc25a15, Slc38a2, Spsb1, Stat3, Tatdn3,
Tcp11l2, Tfpi2, Tiparp, Tmem164, Tmem248, Tppp, Trmt61a, Tsku, Tstd1, Zfp189, Zfp354a, Zfp36l1, Zfp385b
